LJP005 PC3 24H-NVP-BEZ235-0.37
Homo sapiens, Enrichr library LINCS L1000 Chem Pert

Set type: genes differentially expressed after treatment with a drug or compound
Resource: https://clue.io/

Up-regulated or higher (146):
ABCC1, ACTN1, ADGRG6, AGR2, ALDH3B1, AMDHD2, AMIGO2, ANXA3, ANXA4, ARID5B, ARMCX1, ATP9A, B4GALT1, BCAM, BEX4, BHLHE41, CBLB, CCN1, CCN2, CCN3, CD200, CD55, CDIPT, CDKN1A, CDKN1B,
CEACAM6, CIRBP, CLDN4, CREBL2, CRISP3, CTSA, CTSB, CTSD, DEPP1, DHRS3, DLK1, DUSP4, EFNA1, EGFR, EPCAM, ERBB2, ETHE1, FUCA1, GAB2, GADD45B, GALC, GAS6, GPNMB, GPX1, GREM1,
H2AC25, H2AC6, HACD1, HLA-E, HSPG2, IDS, IFI6, IRS2, ITGA3, KCNN4, KRT7, KRT81, LAMA3, LAMB2, LAMC2, LCN2, LGALS3BP, LMBRD1, LRP10, LXN, MAFF, MME, MMP7, MVP, MXI1,
MYL9, MYO1D, MYO6, MYRF, N4BP2L2, NEAT1, NEU1, NOP53, NR4A3, OPTN, ORAI3, OSBPL1A, PAPSS2, PDLIM5, PDZK1IP1, PIK3IP1, PKIG, PLAAT3, PLCB4, PLIN2, PNRC1, POLD4, POLR1D, PPP1R15A, PRSS23,
PRSS8, PRUNE2, PTGS2, PYCARD, QPCT, RARRES1, RBKS, RGS10, RIOK3, RND3, RPL36, RTN2, S100P, SAT1, SEMA3B, SEZ6L2, SLC25A6, SLC38A2, SNHG32, SORBS2, SOX4, SPATA20, SPINT1, SPINT2, SQSTM1,
ST6GALNAC2, ST6GALNAC5, STK38L, STON1, STX7, SULF1, SULT1A1, TFF1, TFPI, TGFBR2, TIMP2, TIMP3, TM4SF1, TMC5, TPP1, TSPAN31, TSPAN4, WBP2, YPEL5, ZMYM6, ZNF185

Down-regulated or lower (134):
CXCL14, ABCC5, ACSL1, PPP1R3C, KCTD12, SEPHS1, NCAPD3, EXO1, PSAT1, BNIP3, GINS1, TRIP13, MCM3, DPT, MCM7, EFHD1, ASF1A, KIF18B, CDC25A, BAG2, MCM5, LMNB1, RIOX2, DTL, H2AZ1,
PGK1, NUDT1, MCM10, TF, PRKCB, LRRC17, MT1M, SPRR1B, PAICS, CCNA2, PCLAF, FOXM1, PSRC1, DDIT4, CDC7, TMPO, CDC45, FABP1, PLOD2, SPRR1A, CHEK2, CIT, MLLT11, UCHL1, SACS,
AK4, MCM2, HELLS, AURKB, SPRR2B, NSD2, HSPA14, S100A2, BHLHE40, MT1E, POLA2, SFN, TYMS, CA12, TK1, TDO2, H2AX, PBK, CLU, MYCBP, ENO1, CEP55, FKBP11, ANP32E, PLPPR1,
RRM1, TPBG, RAD51, HAT1, RPA3, MCAM, ATAD2, FGFR3, VRK1, SKP2, GPI, NCAPH, CALML3, CDK2, STRA13, EREG, FKBP14, SUV39H1, LAMP5, NAA15, RFC3, FEN1, CCNF, BCAT1, IMPA2,
MCM4, ASF1B, RRM2, ELOVL6, NEIL3, FABP5, MAD2L1, LRIG1, MYBL2, MCM6, PSMD11, SPC25, FASN, VCAN, KLF4, GSTA4, FKBP5, PHGDH, CDC6, FANCI, DBI, TUBG1, GINS2, RFC4, TFDP1,
ACAT2, TIAM1, WNT5A, AMD1, ZWILCH, ALDOC, DBF4, NTRK2, SMC2
